Organism: Homo sapiens
Source: Harmonizome dataset DeepCoverMOA Drug Mechanisms of Action
Set type: drug perturbation
Association: gene-small molecule associations by differential expression of gene following small molecule perturbation
Measurement: protein expression by mass spectrometry

High expression (99):
- RNF111 (ring finger protein 111)
- PER2 (period circadian regulator 2)
- GJC1 (gap junction protein gamma 1)
- TTLL4 (tubulin tyrosine ligase like 4)
- SEMG1 (semenogelin 1)
- MSANTD2 (Myb/SANT DNA binding domain containing 2)
- TPM1 (tropomyosin 1)
- BLOC1S3 (biogenesis of lysosomal organelles complex 1 subunit 3)
- SLC6A17 (solute carrier family 6 member 17)
- SLC37A1 (solute carrier family 37 member 1)
- BHLHA15 (basic helix-loop-helix family member a15)
- DNAH2 (dynein axonemal heavy chain 2)
- ZNF367 (zinc finger protein 367)
- CYBA (cytochrome b-245 alpha chain)
- PRELID1 (PRELI domain containing 1)
- FGG (fibrinogen gamma chain)
- LAPTM4A (lysosomal protein transmembrane 4 alpha)
- PRELID3B (PRELI domain containing 3B)
- SUMO2 (small ubiquitin like modifier 2)
- HMGCR (3-hydroxy-3-methylglutaryl-CoA reductase)
- SON (SON DNA and RNA binding protein)
- TNFRSF12A (TNF receptor superfamily member 12A)
- APOB (apolipoprotein B)
- ABCA13 (ATP binding cassette subfamily A member 13)
- PLEKHA3 (pleckstrin homology domain containing A3)
- CYP24A1 (cytochrome P450 family 24 subfamily A member 1)
- FXN (frataxin)
- GON7 (GON7 subunit of KEOPS complex)
- ZNF544 (zinc finger protein 544)
- GRK5 (G protein-coupled receptor kinase 5)
- CRELD2 (CRELD disulfide isomerase 2)
- DST (dystonin)
- ABHD2 (abhydrolase domain containing 2, acylglycerol lipase)
- GATC (glutamyl-tRNA amidotransferase subunit C)
- FAM177A1 (family with sequence similarity 177 member A1)
- HEXD (hexosaminidase D)
- EXPH5 (exophilin 5)
- RGN (regucalcin)
- KICS2 (KICSTOR subunit 2)
- TMEM98 (transmembrane protein 98)
- H3-3A (H3.3 histone A)
- FITM2 (fat storage inducing transmembrane protein 2)
- MPDZ (multiple PDZ domain crumbs cell polarity complex component)
- MCTP2 (multiple C2 and transmembrane domain containing 2)
- PARD6A (par-6 family cell polarity regulator alpha)
- CYB5D2 (cytochrome b5 domain containing 2)
- PRKCH (protein kinase C eta)
- TIAM2 (TIAM Rac1 associated GEF 2)
- ROGDI (rogdi atypical leucine zipper)
- DENND5A (DENN domain containing 5A)
- ZNF124 (zinc finger protein 124)
- ALAS1 (5'-aminolevulinate synthase 1)
- TLE1 (TLE family member 1, transcriptional corepressor)
- TIMM23 (translocase of inner mitochondrial membrane 23)
- ARHGEF4 (Rho guanine nucleotide exchange factor 4)
- TMPO (thymopoietin)
- MSX2 (msh homeobox 2)
- CA3 (carbonic anhydrase 3)
- SIVA1 (SIVA1 apoptosis inducing factor)
- NEIL1 (nei like DNA glycosylase 1)
- PLD6 (phospholipase D family member 6)
- CBY1 (chibby 1, beta catenin antagonist)
- TCIRG1 (T cell immune regulator 1, ATPase H+ transporting V0 subunit a3)
- FN1 (fibronectin 1)
- HOXB4 (homeobox B4)
- B4GALT3 (beta-1,4-galactosyltransferase 3)
- EVL (Enah/Vasp-like)
- CADPS (calcium dependent secretion activator)
- ASB1 (ankyrin repeat and SOCS box containing 1)
- SPIRE2 (spire type actin nucleation factor 2)
- MYBPC1 (myosin binding protein C1)
- MPV17L2 (MPV17 mitochondrial inner membrane protein like 2)
- SREBF1 (sterol regulatory element binding transcription factor 1)
- RAB30 (RAB30, member RAS oncogene family)
- SPRTN (SprT-like N-terminal domain)
- GDF15 (growth differentiation factor 15)
- SCRN3 (secernin 3)
- RGS20 (regulator of G protein signaling 20)
- MAZ (MYC associated zinc finger protein)
- ITPKB (inositol-trisphosphate 3-kinase B)
- USP33 (ubiquitin specific peptidase 33)
- GABPB1 (GA binding protein transcription factor subunit beta 1)
- BSDC1 (BSD domain containing 1)
- TIMM17A (translocase of inner mitochondrial membrane 17A)
- CCDC110 (coiled-coil domain containing 110)
- ZC3H12C (zinc finger CCCH-type containing 12C)
- H1-4 (H1.4 linker histone, cluster member)
- COMMD5 (COMM domain containing 5)
- SNRPD1 (small nuclear ribonucleoprotein D1 polypeptide)
- PPP2CA (protein phosphatase 2 catalytic subunit alpha)
- PICK1 (protein interacting with PRKCA 1)
- FGA (fibrinogen alpha chain)
- NET1 (neuroepithelial cell transforming 1)
- H2AX (H2A.X variant histone)
- PRDX4 (peroxiredoxin 4)
- PTTG1IP (PTTG1 interacting protein)
- FICD (FIC domain protein adenylyltransferase)
- ACTBL2 (actin beta like 2)
- OSBPL8 (oxysterol binding protein like 8)

Low expression (98):
CNTRL, SEZ6L2, DAP, GK5, RECK, NAAA, TACSTD2, PLIN2, MR1, DBNL, MYH1, PDGFC, ABHD18, RILPL2, MYL3, RNF145, TUB, BTBD3, GLT8D1, FRS2, MUC16, ADARB1, LIPA, PLSCR1, ASAH1,
RHBDF1, PREX1, RABAC1, E2F1, HAL, GSTA1, HECW2, TMX2, B9D1, NAP1L1, ALDH1L1, POLE4, CUTA, TMEM184A, ZNF189, ABHD17C, BCL6, TTYH3, PSAP, ALDH1L2, CREBZF, TGOLN2, TSPAN31, ACTN2, CPLANE1,
COX10, TTC3, FGB, ANGPTL4, DCLRE1B, NPHP3, ADAM22, ADGRE2, LAMP2, BMPR1A, GID8, MARVELD3, PCTP, SYT17, MTRF1L, MSX1, ARL8A, NDRG2, SH2B3, ITFG2, ADIRF, RMI2, FAM110A, NME6, ARSG,
EPN3, R3HCC1L, ELF4, MKNK2, BCAM, F10, ZNF417, LZTS1, PPIP5K1, LIPT1, HMBOX1, OTC, PPTC7, TMEM63A, INO80B, STARD10, HTD2, ACTL8, KDELR2, MLYCD, CRCP, PLEKHG5, PPT1

Set: Lomitapide
A member of the class of benzamides obtained by formal condensation of the carboxy group of 4'-(trifluoromethyl)biphenyl-2-carboxylic acid with the primary amino group of 9-[4-(4-aminopiperidin-1-yl)butyl]-N-(2,2,2-trifluoroethyl)-9H-fluorene-9-carboxamide. Used (as its mesylate salt) as a complement to a low-fat diet and other lipid-lowering treatments in patients with homozygous familial hypercholesterolemia. (Chemical Entities of Biological Interest Ontology, CHEBI_72297)
Link: https://pubchem.ncbi.nlm.nih.gov/compound/9853053
